# CPC007 A549 6H-t5247673-10.0

Organism: Homo sapiens
Source: Enrichr library LINCS L1000 Chem Pert
Set type: genes differentially expressed after treatment with a drug or compound
Resource: https://clue.io/

Up-regulated or higher (16):
- MELK (maternal embryonic leucine zipper kinase)
- C5 (complement C5)
- MNAT1 (MNAT1 component of CDK activating kinase)
- ABHD2 (abhydrolase domain containing 2, acylglycerol lipase)
- FAM234B (family with sequence similarity 234 member B)
- PAGR1 (PAXIP1 associated glutamate rich protein 1)
- CHERP (calcium homeostasis endoplasmic reticulum protein)
- IGHM (immunoglobulin heavy constant mu)
- IL16 (interleukin 16)
- PTK2B (protein tyrosine kinase 2 beta)
- KRT19P2 (keratin 19 pseudogene 2)
- BAZ2A (bromodomain adjacent to zinc finger domain 2A)
- DR1 (down-regulator of transcription 1)
- PRX (periaxin)
- MBNL1 (muscleblind like splicing regulator 1)
- ADSL (adenylosuccinate lyase)

Down-regulated or lower (63):
ACOX1, ATP6V0A1, CALU, CDC14B, PHC1, CAV1, GFPT1, CYLD, ATXN2L, CEP68, HSPA1A, AQP1, ANO10, ID4, H2BC21, CD27, CLU, DCP1A, IKBKB, ARID3B, H4C4, ASF1B, ATG12, MIA2, ALDH2,
EFCAB11, CPSF7, CAPNS1, CDV3, EPAS1, IFRD1, CHD7, PMEPA1, INO80B, ENSA, EFR3B, C2orf72, CCDC40, LINC00574, ABCE1, PPIL2, ARHGAP22, PYY, ABI2, TDRD3, EPRS1, ETF1, ANK2, TMCO1, GATA2,
INHBE, AP2B1, ALOX5AP, AKAP13, EID1, MAPKBP1, ABCB6, CCDC33, XBP1, CASP10, EHMT1, ADAM23, ASAP3
